Organism: Homo sapiens
Source: Enrichr library LINCS L1000 Chem Pert
Set type: genes differentially expressed after treatment with a drug or compound
Resource: https://clue.io/

Up-regulated or higher (169):
ALDH3A1, APOE, ECEL1, AURKA, CAPG, CDK10, KDM6A, TAF9B, ERBB3, SEPTIN6, MTF2, PTGES, AKAP9, NFIB, ACOT9, RAB3GAP2, RMC1, ATP6V0E1, BEST2, HSPH1, AP1S1, NOTCH1, C1QB, ATP6V0A2, IL17RC,
BNC2, WSB1, HNRNPL, CACNA1D, COL1A1, AOX1, FZD1, COPZ2, HMGXB4, PEG3, ARPP19, ALMS1, CHCHD7, SLC2A6, NRSN2, PMEPA1, GRIN1, IL16, AKAP1, ITGA8, TCP10L3, HMOX2, WASHC3, HLA-DRA, FAS,
ZNF586, ENPP1, ABCA1, IL6ST, TCP11L1, ZNF816, APLP1, CLDN18, BIRC5, FBXO24, ELK1, TMEM97, FKBP3, GK, TEDC2, MELK, CA4, EPS15, MAP2K2, REX1BD, COPS7B, MTERF3, PROS1, GPD2, DLGAP2,
CFH, CD44, ASPH, NBR1, GABRA6, CCNA2, NABP2, HDAC6, DICER1, ANKRD12, DSC3, RETREG2, ZNF821, CDK13, CRH, ENDOU, EPB41L1, DCUN1D4, SPAG7, GABRA4, EDNRA, ADAMTS7, AKAP13, MEIS3P1, AHCYL2,
FRMPD1, CCNA1, CES2, CASKIN2, GADD45A, NPHP4, VAMP2, CALU, ADCYAP1, KAT2B, APBB2, NR0B1, GHR, BNIP3, EIF3A, HSP90AA1, BRIP1, APMAP, PBX1, TRIM2, EHD2, COPS8, NSG2, NPAS1, ZNF91,
C1QA, NCR3, LAP3, RASA1, NR0B2, NRTN, IFT122, XK, CDC14B, DSN1, DHRS12, APEH, ACOT11, HAB1, EPHA3, ITGA2, CCT6A, GSC2, ZNF862, ASS1, GALNT3, ARPC2, GOLGB1, EDA, IGHM,
DPM2, H2AX, DKK3, HOXB8, KDM4C, ITGB4, PRDX6, MTMR7, DCTN5, GUCY1B2, ASB4, CPOX, ANKRA2, GUCY1B1, TMEM230, AKR1C2, DST, CDS2, APLNR

Down-regulated or lower (215):
RNMT, H4C4, CHRNG, KIFBP, EPHA3, GET1, H2BC8, BTN3A1, ZSCAN2, GHITM, CEACAM5, PTGES, FAM13A, COL11A1, JPT2, CRHR1, ERVMER34-1, SH3BP5, ARHGAP28, COL10A1, GJA5, LINC00574, TOX4, TCERG1, ABCB6,
KBTBD11, PTPN1, HHEX, ABCA2, ATP2A3, NOSIP, ZDHHC6, CISD1, POP4, IL1A, TMA16, ALMS1, GMNN, CAP2, BABAM2, ARMC9, CLEC4M, H2AZ2, TMCO1, PTGS1, ACTR2, CD28, DUSP4, BRD4, NUP133,
ACVR1, MYL9, CPS1, GAPDH, IARS2, EFHD1, GRK3, DHRS2, FGA, APC2, CTSZ, SIRT5, EYA2, LINC01565, KNG1, MTDH, DNAH17, ZSCAN18, PPWD1, GNG11, DAXX, DICER1, CCDC25, DOK4, TAFAZZIN,
ALDH6A1, CALY, HCN2, PIGB, MAPKAPK2, KIAA0485, GNL3L, CCZ1, POLD4, FAM131B, PVRIG, CHAT, CCL5, CD244, AP1M2, ASAH1, NIPSNAP1, AKAP13, MTCL1, DTNA, CD52, COX7C, AIMP2, XBP1, RBM12B,
CTNS, RECK, HRC, NUS1P3, ITGB3BP, ABCF2, CTRL, CAD, BIRC3, CYP2A7P1, HSD17B11, SHB, TRMT5, DSCR4, DRAM1, LYRM1, FASTKD2, AP3D1, KDELR2, ADCY2, MNAT1, CDC14A, FUBP1, DCAF8, HBB,
CRYBB1, PPP2R5D, CROCC, FDFT1, DDX11, BICD2, BCR, ELAC1, FTSJ1, GAA, CYP4A11, TMPRSS3, BOP1, CD63, PTK2B, EPHB1, AASDHPPT, ATRX, FOXI1, CD7, GEMIN8, PLK1, EIF4A1, ADGRE3, CMKLR1,
CDHR1, CENPE, SEMA3B, RAP1GAP, ASIC2, CAPN1, BCLAF1, EIF5B, MYO15B, HOMER3, LDB3, CRHR2, ME2, HHLA1, ATP6V0E1, CTBS, CHD7, ZNF10, ANXA11, CAV1, COL8A1, GRK2, ARID5B, CTTN, CPA2,
HAX1, COA1, BRF2, TSPAN3, ACTR5, OXCT1, EIF3M, ACSL5, CHRNA4, EHMT1, TANC2, BLCAP, CNOT7, SPDL1, C2CD2, HAVCR1, OXA1L, NPR2, ACTN4, CYLD, EPRS1, HLA-DMA, VPS72, CD6, CALM1,
ARL3, CTSS, ANAPC5, HROB, CDK5RAP3, TOP2A, ERLIN1, CLXN, SOX11, PSMC6, KNL1, RFX5, CTNND1, SLC25A46, DCK

Set: CPC007 HA1E 24H-trichostatin a-10.0
